Organism: Homo sapiens
Source: BioGRID ORCS
Library: Avana (CRISPRn, knockout, Cas9)
Format: Pool, negative selection
Genes scored: 17670
Analysis: CERES
Hit criterion: Score.2 (FDR) < 0.05
Study: Meyers RM (2017), PMID 29083409

Hits (2259):
POLR2L, RAN, WEE1, AIRIM, YRDC, RPL12, SS18L2, DPAGT1, MASTL, RPL37, POLR2J, BUB3, SNRPD1, PSMB3, SNRNP200, CDK7, GINS2, PSMD14, UTP4, TXNL4A, CHAF1B, SYS1, RRM2, RPL23, EIF2S1,
PSMA1, RPP21, THAP1, DONSON, DBR1, ZMAT2, MED30, CDC123, LSM2, PCNA, YARS1, COPB1, KIF11, FARSB, PSMD7, ANKLE2, POLR1C, LUC7L3, DTYMK, HNRNPK, SARS1, COPS6, POLR2I, RACK1, TIMM10,
SMC2, ESPL1, TRMT112, TBC1D3C, POLR3A, ATP6V1F, SNRPF, ATP6V1B2, RPS20, SEPHS2, PSMA6, NCBP2, UBE2M, NCAPG, SNRPB, NEDD1, SOD1, PSMB5, ZBTB11, POP5, SF1, CDC23, HYOU1, CIAO1, TRNT1,
PRPF19, RNGTT, PSMB6, ETF1, ELOB, PSMA3, NFS1, YARS2, TUBB, PAFAH1B1, CDAN1, ATP6V0C, RRM1, ARL2, NDC80, PLK1, ROMO1, SPC24, PDRG1, ZPR1, TARS1, WDR82, RPS13, PHF5A, SRSF2,
WARS1, RUVBL1, BIRC5, DDB1, WDR43, AARS1, KPNB1, RFC3, HAUS1, NIP7, CDK1, SRSF7, RPL11, NUP43, PRELID1, WDR1, PUF60, ORC6, ALG2, POLR2E, DTL, POLR3K, CDC16, CDC45, RPL27A,
MAK16, TINF2, LRR1, UTP15, PFDN2, LTO1, CCT3, TRAPPC4, RPLP2, SMU1, MIS18A, COPS5, SRSF3, SFPQ, MED11, TOP2A, INTS9, ACTR1A, NELFB, LYRM4, DYNLRB1, LONP1, PRPF31, TAF6, RPL9,
RPL18, CHEK1, MRPL21, PMPCB, RPS6, POLE, BRF2, EEF2, MTBP, POLR2D, CHMP4B, SNAPC1, CPSF1, DUT, RAD21, PSMA7, POLR2C, CDC27, RPS29, FAU, SOD2, DYNC1H1, SDE2, TXN, POLR1A,
AFG2B, XAB2, RSL24D1, VHL, GUK1, SUPT6H, TIMELESS, SF3B4, SAE1, OSGEP, GEMIN5, VMA22, INTS11, CLNS1A, LETM1, METTL16, NCBP1, PSMD6, RPL27, TUBGCP2, CENATAC, RPL10A, DAD1, RPS25, RAD9A,
ATP6V1A, RCC1, PPWD1, PSMA5, NARS1, CDCA8, PSMA2, ATP5ME, RABGGTB, PRPF8, RPL8, KARS1, EIF5, DHX33, CIAO3, POLD3, PCBP1, CINP, ATP6V0B, NIFK, GINS1, RFC2, RPL4, ATP2A2, MARS2,
PELP1, SNRPD2, CUL2, SSU72, PRPF38B, AURKB, VCP, CARS1, CTCF, SPC25, PDAP1, POLR3B, RBM22, MTPAP, SF3A1, GSPT1, MMS22L, SNAPC5, MDN1, TBCB, NUDT21, RPS16, SF3B5, U2AF2, EXOSC4,
NEDD8, DDX10, PSMA4, ELP5, POLE2, BUD31, RPLP0, MICOS10, RPS9, INTS3, RPA1, HAUS5, SLU7, ALG11, RBM25, CPSF4, COPB2, CDT1, CAPZB, WDR18, DDX56, CHMP6, DHX37, MTOR, CCND1,
HSPA9, EXOSC8, MIS18BP1, PWP2, RPS15A, MCM5, PRMT5, HDAC3, SNW1, HINFP, RACGAP1, RPS11, SEH1L, PPP4C, VPS25, SRBD1, MARS1, SNRPA1, SEC13, PSMB4, MRPL15, PCBP2, SF3B3, SRP54, ISCU,
SNRNP27, TOP3A, GRPEL1, POLR2B, DHPS, NUP93, HNRNPH1, BUB1B, POLR3H, TRIAP1, SF3A2, RBM39, TRAPPC3, DNAJC17, EIF2B3, EIF3A, GLRX5, CDC20, SAP30BP, FBL, TYMS, DDX49, CFAP298, DHX15, SNRPC,
RNMT, HARS1, PABPC1, ZNHIT2, PAK1IP1, RPL19, RPS24, RPS28, PRPF4, PMPCA, PRPF38A, SNRNP25, SNRPE, ARCN1, ZNF830, SNU13, DPH3, BUD23, TRAPPC1, WDR5, SUPV3L1, ELP6, GPN2, IARS1, ISCA2,
DDX41, THOC7, URB1, MCM7, TPI1, RBM8A, WBP11, NUS1, XRCC6, HSPE1, KIF23, CRCP, CEP43, SBDS, SNRPG, RPL24, IMP4, SDHD, DDX55, TSR1, PSMD3, POLR2A, CCT4, EIF1AD, XPO1,
CIAO2B, TXNRD1, RPL7, CENPW, DDX54, PAXBP1, RPL7A, IARS2, DHX8, RUVBL2, RIC1, H3C15, ACTR6, SMG1, WDR75, SSRP1, RPS18, RPL18A, CDC7, IMP3, CHERP, PSMG4, BYSL, WDR7, WDR12,
MRPL57, SBNO1, U2AF1, PSMC6, THOC1, CSE1L, CENPK, MTREX, SMC3, GRB2, COPA, YKT6, TONSL, RABGGTA, RPL5, CHCHD4, SRP14, MRPL17, SNAPC3, COG3, PTPMT1, UTP20, RMI1, AP2S1, TRRAP,
REXO2, GAPDH, TOMM40, CHD4, WDR74, TAF1C, PRIM1, RPL31, YJU2, GPN1, RMP64, ECD, GGPS1, SPOUT1, IPO7, WDR55, TIMM13, EIF4A3, NCAPD3, ELP1, POLR1B, MCM2, DARS1, OIP5, CDC6,
UPF1, RPAP1, SRSF11, PSMC3, PRC1, QARS1, RRP12, PRMT1, EXOSC2, NOP14, MRPL33, PSMD13, ANAPC2, RPP40, NMT1, EIF3CL, NOC3L, GTF2B, UBL5, DCTN5, KTI12, UBA2, POLR3F, LSM8, RPS8,
NOC4L, TAF10, TTC27, NACA, URM1, NAA50, TCP1, MAT2A, PFDN6, PDCD11, NOP10, SEC61A1, SDHB, RFT1, CENPN, RPP30, USP5, PKM, ELP3, KIN, NXT1, SUPT5H, RAE1, RPL17, PKMYT1,
PRELID3B, PTCD3, KANSL3, UPF2, CHMP2A, MRPS11, ARMC7, PMF1, MNAT1, BRIX1, GPN3, PPA1, PSMG2, FCF1, GINS4, PHB2, RARS2, ECT2, EIF3F, RPL14, ANAPC11, GINS3, TBC1D3H, NUTF2, KRR1,
WDR77, TARS2, URI1, SEPSECS, SLC39A7, BRF1, MVD, LSM7, UBTF, MRPL43, RPS27A, GTF2A2, ANAPC4, TUBG1, NUF2, EIF4A1, ZBTB35, CMTR1, CDIPT, MRPS12, RPS3, RPL32, PSMD4, UBE2I, CCT2,
EXOSC6, VARS1, MAU2, PCF11, CDC5L, NUP133, PIK3C3, PLK4, PPP2R3C, SF3B1, PSMC2, NOB1, MRPL4, CLTC, CCNH, SF3A3, ALDOA, NELFA, HARS2, TOMM22, MRGBP, POLD1, BMS1, NCAPH, SAP18,
RPA2, KIF18A, DYNC1I2, FNTB, ARIH1, EIF2B2, MRPL39, NSF, TAMM41, RBBP4, HNRNPC, PSTK, MRPS23, TBCA, H2BC11, GTF3A, PRORP, EARS2, FDPS, RNPC3, ZMAT5, DDX47, EIF3I, CRNKL1, SGF29,
CHORDC1, HSPA5, IPO11, ANAPC1, NSMCE1, NOP58, MRPL41, IPO13, ZC3H8, PAM16, EIF3E, POLR2G, AFG3L2, MMS19, XRN2, GNL2, CSTF1, POLR2K, EMC3, TSG101, TTI1, LSM3, ADSL, NOL9, ERH,
SMC4, COPS3, LSM6, KAT8, PPIL4, VPS51, NOP16, PRPF40A, ELL, SNAPC2, CHAF1A, PPA2, DDX42, NRDE2, NAE1, EXOSC7, PGS1, MED8, PSMB2, RRS1, MRPL10, MEPCE, GEMIN4, JAZF1, PCID2,
NOP56, CTDP1, FEN1, PNPT1, RPS19, CDK9, CACTIN, RPL23A, TNPO3, CHMP5, PSMD2, HSPD1, SEC61B, CHMP3, AHCY, FDXR, NUBP1, TANGO6, PRPF6, EXOSC5, SNRNP70, RPL35, RPE, POP7, SLC25A26,
SON, COPZ1, RSL1D1, MAD2L2, RPUSD4, MCM6, METTL14, CWC22, NOL10, TRAPPC11, CCAR1, PPAN, DHFR, FXN, VIRMA, CSNK2B, PSMG3, EIF6, ALG1, MRPS21, PHB1, CNOT3, SPCS2, NOP2, PELO,
ILF2, NHLRC2, HAUS3, RBBP5, TFB2M, RPL13, NDOR1, ACTL6A, NHP2, QRSL1, GTPBP4, RRN3, UBA3, TERF2, MRPS34, CYCS, MVK, RFC5, ALG14, LRPPRC, EIF3B, PSMC5, GARS1, THAP11, ESF1,
CSTF3, ATP5F1E, TARDBP, CPSF2, COX7C, MRPS24, TMA16, UROD, DHDDS, RPL26, EIF4G2, DDX24, RPN1, MRPS6, ATP5F1B, ISY1, PPP1R12A, ERCC2, GEMIN6, RPL3, HMGCS1, TBCC, ZCRB1, SLC7A6OS, NAT10,
RPS5, RBBP8, EIF3M, RPLP1, MRPL13, NMD3, XRCC5, DMAP1, UFD1, PDCD2, DDOST, MICOS13, SMARCB1, RPS12, COQ4, RPL37A, NUP88, GPS1, IK, CDC37, CLP1, THOC3, CKAP5, AURKA, PAF1,
MED4, SYMPK, EIF3G, ELP2, INTS5, RPL36, HIRA, NSA2, EIF4E, EXOSC10, DCTN6, SGO1, RPS17, EIF3H, SMG6, RPS14, GNB1L, AP2M1, SCFD1, SF3B2, RPL15, VPS18, SHQ1, NUP98, CCNK,
TAF8, CTR9, USP36, SRFBP1, WDHD1, ST20-MTHFS, EPRS1, RPP14, SNRNP35, GTF2H1, NAA35, RPS3A, MRPL14, MAGOH, MRPS10, NLE1, MRPL28, U2SURP, SNRPD3, DNAJC9, PSMD1, HAUS6, ORC4, MPHOSPH10, NDUFS5,
NDUFAB1, PPP1R10, DNM1L, SARS2, SRRT, COX5B, RIOK1, CHCHD1, VPS54, TUBGCP4, ORC5, PTPN11, PGD, RBM17, TAF7, POP1, RPA3, NPLOC4, VPS13D, NUP85, TBL3, BOP1, CEP192, PSMG1, THG1L,
YEATS4, GET1, AQR, RGPD6, TRAPPC8, FARS2, CMPK1, MRPL49, AARS2, MTG2, INCENP, UTP3, UNC50, SRSF1, SMNDC1, CNIH4, NAA15, PPIH, DCLRE1B, MOCS3, MRPL16, AFG2A, MRPL45, TIMM44, CIAPIN1,
PRPF3, MRPS18B, SPCS3, SYF2, TFAM, CCDC86, HEATR1, CCNA2, MRPL38, MRPL18, EP400, TFRC, FARSA, ATP5F1D, AHCTF1, SUPT16H, LSM4, TTC1, EBNA1BP2, RBMXL1, ACTR2, RTCB, RNASEH2A, CTU2, HSD17B12,
E4F1, SCYL1, PTPN23, TMEM258, FIP1L1, MRPS16, DIS3, GPX4, RPF2, TICRR, HAUS4, ILF3, VRK1, BANF1, MRTO4, SART1, TELO2, MFAP1, SLC30A9, EEF1G, DDI2, OPA1, NXF1, HNRNPM, SRD5A3,
EIF5A, RAD17, DDX51, GMPS, CENPA, TUBGCP5, DDX23, MRPL12, MRPL53, EIF2B1, LAMTOR4, RBM19, BUB1, UTP23, WDR25, USP7, ZNHIT1, NVL, SETD1A, COPS4, MRPL50, MRPS35, INTS1, DNAAF10, VPS28,
CFL1, MBTPS1, NSMCE3, TPX2, ELAC2, SKP2, ARFRP1, DOHH, HJURP, GTF2E1, TADA2B, MRM2, RBM14, CDC26, EIF1, MAD2L1, GET3, TEDC1, BANP, PPP1R15B, CDCA5, ATP6V1E1, MRPS9, MED6, ANAPC5,
MCM4, LARS2, SSBP1, TUT1, METTL3, TSPYL5, EIF2B4, RPIA, ACTR10, MRPL37, DAP3, FMC1-LUC7L2, SART3, SKIC8, SENP6, BUD13, SRPRA, EIF3D, RTTN, NDUFB4, INTS6, H2BC13, RPS2, NUP214, NOL6,
ATP5MG, GFER, RBBP6, RPAIN, WDR33, VMA12, GRWD1, GMPPB, SNRNP40, RBM48, RPN2, METTL17, TTK, CTNNBL1, SNIP1, ATP5F1C, SRCAP, MRPS22, EXOSC3, PES1, LAMTOR2, VARS2, LSG1, TMED7, TTI2,
STX18, NGLY1, RPTOR, SMG5, FOXD4, MRPL32, MFN2, UBE2N, KDM2A, POLRMT, BORA, TUBGCP3, MRPL23, XRCC3, EMC1, STX5, RIOK2, NPAT, COASY, TMEM167A, SACM1L, ADNP, VPS41, MED17, PHAX,
ATP6V1D, EIF4G1, TBCD, POLR2F, ABCE1, DCTN3, DDX18, WDR70, PSMC1, RANGAP1, CENPH, INTS4, MRPL36, IER3IP1, SRP72, DDX27, NUP205, MED19, ERCC3, PRDM10, NDUFAF8, PPP2CA, ARGLU1, CDC42, NUBP2,
ACO2, RTF2, USP8, ZC3H18, UQCRC2, COPG1, MRPS26, POLA2, DSN1, PSMD11, HYPK, SASS6, PI4KA, RNASEH2C, MRPL55, NDUFA8, PSMF1, ATP6V1C1, ZMYND8, MRPL35, SDHC, DCPS, MRPL9, CCT5, DNAJA3,
NCAPG2, RBM4, UBAP1, MIX23, POLG, POLR2H, COX17, TMED2, SRRM1, BCLAF1, MCMBP, RPAP2, EXOC3, BARD1, POLR1F, NUDC, MRM3, NCAPH2, TSEN54, NSUN4, GTF3C1, TXNL4B, NAPA, HNRNPL, MED22,
TAF5, POLR3D, NIPBL, PPP1R2, RNPS1, ATP5MF, MED9, ACTR8, POLR3C, PNKP, SMARCE1, MRPS5, EFTUD2, TTC4, MIPEP, ZNF676, TPRKB, EWSR1, FAF2, GBF1, FBXO5, PITRM1, RBM28, NOL8, COPS8,
MRPL2, ZNF407, SUGP1, MRPL20, MTG1, TADA3, CYC1, PPRC1, MRPL34, TSEN2, RAD51D, DDX59, GTF3C4, BRD4, PLA2G10, MYCN, MCM3AP, LENG8, ISCA1, FASTKD5, YBX1, KAT5, MED10, WDR3, RGP1,
CUL1, TOPBP1, MED21, ACIN1, ICE1, RTRAF, ABCF1, KRABD5, SMN2, CSNK1A1, TIMM9, RAD51, LTV1, NUP160, CTPS1, NOA1, EFL1, GADD45GIP1, VPS33A, SDHA, VMP1, DENR, RPS15, GTF3C5, SNF8,
NRF1, SSH2, DNAJC8, ANKRD20A2P, GTF3C6, CNOT9, NDUFB10, POLR1E, TPT1, RPL38, CCT8, H2BC4, SPDL1, TEX10, MRPS25, RANBP2, ADAT2, NUP107, STRAP, MCM3, FNTA, MRPL54, CCDC59, RFC4, EIF4B,
NOP9, CCDC174, CHMP7, SLC25A3, SRP19, RRP1, TAF2, EEF1A1, GANAB, KRI1, ORC3, CDC73, DHX16, MRPL22, LARS1, GRSF1, LAMTOR3, MRPS7, UBE2Q1, THOC5, DOLK, ZNF574, SEC61G, NCAPD2, FAM86B1,
PTPA, YY1, TIMM23, TRMT61A, GLE1, H2BC14, CENPT, TKT, RPS27, MRPL19, AK6, TP53RK, TAF1B, ZBTB17, PLRG1, PABPN1, TRUB2, TPR, ZNHIT6, GFM1, PGM3, BRCA1, C9orf78, AKIRIN2, MRPS27,
SURF6, METTL1, YEATS2, SARNP, HMGCR, RPUSD3, COQ6, PPP1R8, FAM25G, NUP54, MYBBP1A, GTF2H4, MAEA, NDUFB9, RNF20, GFPT1, COQ5, MRPS14, MRPS28, GTF2E2, TRAPPC5, FERMT2, ZNF559, SNRNP48, INTS7,
MRPS18A, ZNF207, EEF2KMT, COA7, RARS1, TSFM, ZW10, APC, 729574, CWF19L2, TWNK, VPS45, MRPL58, MYBL2, NOPCHAP1, RPL34, GOLGA6A, WDR48, XRN1, RPSA, PPP6C, NDUFA11, MRPL51, RINT1, SEC16A,
TRA2B, UFM1, UQCRFS1, TFIP11, EIPR1, SPRTN, MAX, PSMB7, TADA1, PPP1R11, NUP155, ISL1, WDR26, NAA20, TRMT5, UTP11, SFSWAP, DDX11, PPP1CB, SCAP, ORC1, NOP53, MRPL27, AATF, MRE11,
UQCRH, RABIF, METAP2, COG4, ZNHIT3, TGS1, XPO5, UQCRB, H3C13, RBM42, ZRANB2, KIF14, AAMP, SRP68, E2F6, YPEL5, HMGN2, MRPS2, POT1, PREB, ATL2, PSMB1, NDUFB6, MRPL30, NDUFS8,
TTF2, PDCD7, CDK11A, KNL1, RPF1, SMARCA4, TUBB8, SIN3A, HAMP, TRMT6, COX6C, MRPS31, COG5, REV3L, ATR, GTF2A1, LAMTOR1, AQP7, CPSF6, MRPL3, DDX46, EIF2B5, PPIL1, RPL6, HSPA14,
UBE2L3, INTS8, DPH6, SDHAF1, CFD, H2AC4, UBR4, KRTAP4-2, GABPB1, RPS23, SRSF10, RCL1, TCOF1, ATRIP, ZCCHC9, IRS2, BRCA2, HAUS8, NUP62, RPS7, CARS2, TOMM20, CPSF3, IPO9, CLSPN,
ZFR, WDR46, POLR1H, TOP1, LSM5, CDK2, NDUFS3, DCTN2, ESS2, UBC, NUCLEOLIN, PPIE, SMC5, SDHAF2, HUS1, PSMC4, DDX6, MED18, OR4F4, LSM11, NR2C2AP, SLC2A1, NDUFAF3, UNC45A, ERAL1,
TIMM29, COA5, EPN3, STIL, GTPBP10, IFITM2, NOM1, UBR5, TFB1M, HSPE1-MOB4, PHOX2A, NOTCH2NLA, PSMD12, DDX52, EMC7, EXOC5, HSPA8, EMC4, GJA3, YJU2B, MZT1, SMC6, KANSL2, ATP6V1H, TICAM2,
CEP55, NOL7, PWP1, BCS1L, VPS52, POLD2, CRKL, SEM1, TEDC2, GATB, SKP1, MIS12, TUBE1, NDUFA6, MRPL40, RRP15, UTP18, PNN, USP39, CUL3, COG2, NGRN, HEATR3, ZFAT, COG1,
FANCM, NDUFS1, PSMD8, GATC, COPS2, TIPIN, EIF2S2, ZNF335, UBE3D, VPS29, GTF2H2C, MED7, MTRFR, IBA57, SEC63, ZNG1B, EPC1, PRKCSH, GLRX3, PDE12, SNAPC4, RPRD1B, TRPM7, COPE, GOSR2,
UPF3A, VPS35, GALP, NDUFB7, KCMF1, RRP7A, POTEG, ATP5PO, NDUFB3, GTF2F2, ALYREF, TSEN34, LCE1C, UBE2H, RSRC2, DDX20, USPL1, MTRF1L, IGF2BP1, ATP5F1A, CXXC1, OSBP, BDP1, COX15, RPAP3,
CLASRP, GTF3C3, MRPS30, PDCD6IP, CDK6, TRAIP, CDC40, TAF6L, CEP131, NPIPA1, RPL7L1, RPS19BP1, NFYB, TRIT1, DDX28, ARPC3, INS, AGAP6, TIMCC, NKAPD1, RTF1, CFAP20, OR5K2, RAC1, NOL12,
MEIS2, SAP130, RNASEH2B, NBPF3, OSTC, NDUFC2, RMI2, UBA52, CCT6A, EGLN1, SUMO2, SRP9, KLC2, RCOR2, GEMIN7, MYO1H, FDFT1, MGA, EIF5B, MTERF4, PALB2, GGTLC2, LRRC37A3, SKA3, INTS2,
TRMT10C, LINC02875, ADAT3, TEN1, CEP152, DDX21, NBAS, SRF, NRBP1, PET117, RAD1, GABPA, H2AC20, NDUFB8, DNAJC19, POLG2, MRPL44, ATP5PB, MED28, RRAGA, EPC2, ATP6V0D1, GTF2H3, ATP5PF, SUPT20H,
RTEL1, EIF3J, SULT1E1, DDX39B, PPARGC1B, POLR3E, FAM32A, NUP153, C1QBP, ZNF492, YME1L1, NAA25, TERF1, NUCB1, EXOC4, TRIR, RBM33, RCC1L, CHTF8, RPL17-C18orf32, ANAPC10, NDUFS2, IFITM3, DNM2, CCNF,
GTF3C2, RPL28, MYC, VPS72, FDX1, LINC03124, INSM2, MSTO1, ANAPC13, ELP4, DNLZ, ATF4, GCN1, VCPIP1, CEP85, PPIA, MBD3, PRKRIP1, YAE1, RMND5A, SETD2, PTCD1, COQ7, PPY, ANLN,
GTPBP8, NUDCD3, NAF1, RBAK-RBAKDN, URB2, PFN1, SNUPN, METAP1, ING3, TUBGCP6, SRPRB, FGF10, SNRPA, PRPF39, PGAM1, FPGS, RMND1, SMG7, THAP12, PDCD6, UQCRC1, CEBPZ, MTERF3, CENPX, RUMY2,
CYRIA, MRPS18C, CCT7, NFYC, H2AX, USP1, TBC1D3B, COX5A, UBA5, DCTN4, OR7A17, RAB7A, STAT5A, ALG1L1P, H2BC6, PFDN1, SDAD1, HEMK2, PARS2, TMEM242, MCL1, CENPP, MIMS1, NOL11, ALG9,
H3-3A, MEAF6, ZNF511, NARS2, TADA2A, MED24, NPEPPS, LIG1, SLC35B1, PSME1, TPP2, OTOP1, FOXRED1, POP4, ELOF1, DDX5, RIF1, RNF168, COG7, POLE3, SOX11, CLUH, MRPL24, NDUFA2, COX10,
OXA1L, CSH2, NFE2L1, PTK2, PHF12, EXOC7, UQCRQ, NDUFAF7, NELFCD, CAND1, EXOSC9, CRLS1, UBE2J2, EXOC1, BTF3, SLIRP, DHX9, DR1, RNF14, NDUFV2, TEFM, ARPC4, UTP25, HSP90B1, POU5F1B,
SLBP, STN1, CEP135, PTBP1, CBLL1, SREK1, EXOC8, OLFML3, H2AC13, DLST, SUZ12, MLST8, EMC2, ZFP36L2, GTF2H2, RPP38, EP300, VEZT, DDX1, FAM133B, KBTBD2, FTSJ3, VPS37A, NSMCE2, PYROXD1,
ABHD11, TEPSIN, CHMP1A, PYM1, LSM12, PRRC2A, CIT, LSM10, PPAT, TAF5L, GFM2, FNBP4, GPR107, TBCE, HSCB, DIDO1, AHCYL1, INTS13, GATA3, DAZAP1, TBP, COQ2, OR7A10, NPM1, WDR4,
GNL3, NOS1AP, TLN1, ZFP69B, ATXN7L3, RPL41, ITGB7, ZNF442, MRPL48, CENPS, IDH3A, CAP1, COG8, BNIP1, COA6, SF3B6, COG6, PDPK1, ISG20L2, DICER1, DHFR2, RPS21, EXOC2, NELFE, PIK3R4,
STT3B, PPIL2, CRAMP1, OGDH, NDUFAF5, MOG, INTS14, ATP6V1G1, MED20, TMED8, JTB, PGLS, CDK12, ELOA3BP, COA3, RAD51C, H2AC12, NDUFA10, ZNF253, CPOX, DHX38, TAF1D, NDC1, MRPL1, MYT1,
DHX36, COX19, SPDYE2, PNISR, WTAP, NCKAP1, IL12RB2, C19orf25, NBEAL1, HGS, DCTN1, GAR1, PAXIP1, ELOC, MDM2, ARL4D, TAF13, ARGFX, CDIN1, CWC25, SLC25A10, STRIP1, MED26, CAMLG, HLA-C,
CMKLR1, HIC2, ZNF816-ZNF321P, MCRS1, IPO5, KIF22, MSL1, RHEB, ALK, SKA1, IMMT, ATP5MK, PRP4K, FUS, ZNF317, EED, DRG1, LIN54, CTBP2, MALSU1, AURKAIP1, VPS39, COXFA4, LIN52, CTU1,
COPS9, TDP2, GSDMA, ABHD13, SOS1, CTC1, SEC62, ZNF254, ACLY, YIPF5, TMSB10, TMEM240, SRRM2, USE1, ZNF236, GON4L, UBXN4, NUP35, DNAJC11, RNF40, UBQLN4, SCRT1, EEFSEC, CENPE, CCDC51,
HSF1, SDC1, RPL30, HNRNPCL1, RTN4IP1, NDUFA13, ZNG1C, SMG8, IGF1R, CNN2, TNNT2, CFDP1, FZR1, STRN, GPI, KCNE2, YBEY, GOLT1B, EEF1B2, TUBA1B, PAICS, ZNF217, CLPB, EPOP, TMED10,
RAB18, H2AC14, CKS1B, OR2T3, LIN9, PMVK, UBA6, TTC14, TOMM70, CDCA3, TUBA1C, UCN, SSBP3, TAPT1, TIMM22, ETFB, PNPLA8, SPDYE1, INTS10, H2AZ1, FRG2, SET, RAB10, NSL1, NDUFS7,
FURIN, DIMT1, NUMA1, UFL1, WDR83OS, MARCHF5, DERL2, MED27, STON1-GTF2A1L, RPL36AL, MCAT, LENG1, MXRA7, HNRNPH3, TUBD1, COX18, METTL23, PPP1R7, ZNF468, LYRM2, LCN10, NOC2L, KRTAP5-7, KPNA6, CNOT1,
GLMN, SAMM50, GOLGA8K, PAGR1, RNF4, USP37, DARS2, DNAJB11, NOLC1, H2BC3, WDR86, INTS12, SMARCA5, OR1J1, H2BC7, NDUFC1, TUFM, TSLIG1, H2AC8, WARS2, STOML2, EGLN2, ACD, COX11, OR1E2,
TNFAIP2, DYNLL1, NPIPA5, DPM3, TTF1, CYP2A13, PBX2, SLC39A5, PTMA, BTBD9, WAPL, GEMIN2, ZFP90, TP53I3, BCAS2, KLHL11, PBX1, KRT17, PNO1, PRKRA, NDUFA9, MRPS17, MAB21L1, RRAGD, AASDHPPT,
DDX19A, CNOT2, ACHE, MGAT1, KRT10, EDAR, BAZ1B, HMGB1, FKBP3, H2BC15, C8orf33, SP2, H2BC18, LEO1, LIG3, NAA30, BHMT2, MRPS15, PDK1, ZNF512B, GSTT2B, PTP4A2, GART, CHGA, BLM,
LPAR2, ZNF692, UGT2B11, ZNF763, SLC35C1, USH1G, ARF4, MON2, HSD11B1L, DDX19B, POLR1G, MRPL47, WNK1, GCSH, RNF8, RAD50, COX16, YTHDC1, FECH, ITGA9, OST4, SETDB1, ASH2L, SPATA31G1, CEP350,
TUBA1A, PPAN-P2RY11, MKNK1, ZNF284, XRCC2, POGZ, LPA, C1D, POLE4, H2AC6, REV1, RFK, BAP1, SYNCRIP, ZNF133, ERC1, OR7D4, BBLN, ATP5PD, HAPSTR1, LSP1, GOLGA6L6, RAC3, DLG1, ST20,
VPS16, BTAF1, THOC6, ANKRD36, CDK4, CDS2, XRCC1, OR7G2, MANF, CENPC, SINHCAF, DPH1, SUCLG1, UVRAG, H2AC18, KMT2B, SLC25A46, HNRNPA0, HECTD1, NUDT4, ANKRD49, MYADM, ZNF143, DPM2, PIK3CA,
LRRC37B, CACNB3, COQ3, ZMYND19, DNAJC2, RRP9, OR1D2, C19orf53, WBP1L, CHTF18, PHF23, LIG4, INTS15, KIFC2, NT5C3A, ASCC3, GLTPD2, IGSF5, TRIP13, HNRNPA1L2, TRNAU1AP, MED1, CEP68, BRIP1, SLC35A1,
YWHAE, HNRNPU, OR2T5, DROSHA, DNMT1, MAGOHB, ZSCAN20, DPY19L2, PPP1CA, MED31, KANSL1, PFDN5, MTRNR2L8, TRIP6, SGSM2, OGFR, ATP2C1, MOK, SGCE, SPECC1L, DPM1, NUBPL, NDUFAF1, TCERG1, ADRM1,
DRAP1, ATAD3B, NBPF11, TIMMDC1, MED29, PFAS, RPL29, NDUFAF6, DPH2, NUP37, PDCL, KHDC4, ABT1, C1QTNF4, HAPLN2, MCM10, CYFIP1, STT3A, DSCR4, TMEM184A, CCDC137, OR8D1, TUSC3, OR2T29, PEX1,
CPAP, RBM15, BCL2L1, ENY2, PRPF18, TUBB1, MBTD1, ATIC, RABL2B

Screen: Cell-essential genes in Kelly
To identify gene hits at an FDR < 0.05, ORCS estimated FDRs for the CERES Avana dataset using customized gold-standard positive and negative sets of genes. The custom positive set included genes essential in at least 90% of cell lines in both the CERES Avana dataset (PMID:29083409) and the 10 lines included in Bertomeu et al. (PMID:29038160). The custom negative set included genes essential in zero cell lines from one of the two datasets and in <=10% of the other dataset.
Cells: Kelly (Neuroblastoma Cell Line)
Setup: Timecourse, 21 Days
Phenotype: cell proliferation
